Streptomycin-120 mg/kg in Saline-Rat-Kidney-1d
Rattus norvegicus, Enrichr library DrugMatrix

Set type: genes differentially expressed in rat or human cells and tissues after a compound
Resource: https://ntp.niehs.nih.gov/drugmatrix/

Up-regulated or higher (289):
Brd2, Gatad2b, Capn15, Trio, Clic2, Magt1, Bach1, Mag, Cyp51, Abi1, Ahdc1, Clcn1, Hand1, Srrm2, Clp1, Znrf1, Vdr, Wdfy1, Eps8, Klhl42, Avpr2, Top1, Oxr1, Pdlim5, Fyttd1,
Dst, Hectd1, Sppl2a, Csad, Ccnt2, Slc4a4, Dyrk2, Ube2g1, Bckdhb, Cideb, Rai14, Fst, Tns1, Dapk1, Ca3, Asxl1, Enpp1, Adap2, Chd4, Hip1, Mrpl18, Ddx6, Hrg, Nptxr, Atp6v1a,
Banf1, Slc6a18, Tsc22d4, Kmt2e, Acsl1, Psmd11, Klf7, Prelid1, Pcmtd2, Bcr, Tacr1, Slc7a12, Qki, Nr2f2, Papola, Hspa5, Dgkg, Dusp2, Adora3, Tsn, Slc25a10, Pum1, Csde1, Hddc2, Pxmp4,
Slc17a5, Myo9b, Irf2bpl, Creg1, Galnt2, Cisd2, Ddx24, Papss1, Msl2, Mmp2, Thada, Rpp14, Gsk3b, Zfp462, Desi2, Ednrb, Zcchc7, Hmga2, Gsta2, Ints13, Paics, Pts, Pkd2, Acp2, Mgll,
Rnls, Pgap6, Add3, Tnrc6a, Bzw1, Tob2, Inhbe, Dnajc3, Cdkn1c, Spop, Uty, Itm2c, Pecr, Anp32a, Mxd4, Pabir1, Glod5, Ptprj, Cpd, Atp2b1, Bmpr2, Nf1, Zfp36l1, Smad5, Map3k12,
Umod, Ube2b, Acss2, Abcb10, Trappc5, Alcam, Rpp25l, Wdr36, Cdk19, Mpp1, Lman1, P4ha1, Med1, Cxxc5, Ggh, Cavin1, Nfib, Abcc1, Ccdc86, Wdr37, Popdc2, Ttc9c, Stat3, Kti12, Camk2g,
Gpatch8, Foxa3, Gpr21, Scn4a, Nlgn2, Tsc22d2, Loxl2, Cpne3, Secisbp2l, Tnpo3, Slc29a3, Nnat, Msi2, Slc3a1, Cul3, Cdc42, Stt3b, Dusp7, Mef2a, Pals1, Usp2, Casr, Ipmk, Slco1a1, Rassf5,
Rnf166, Slc7a9, Hao2, Gda, Vapb, Ybx1, Src, Lamp2, Pgap2, Mgst1, Ppp1r1a, Sc5d, Kmt5a, Mgat3, Igfbp3, Klf6, Gapvd1, Palm2akap2, Mecom, Faap24, Etv5, Sert1, Rbsn, Mrpl45, Tmed7,
Serpini2, LOC682217, Pklr, Tdrd3, Camk2n1, Stmp1, Tnf, Baat, Ctsl, Zdhhc20, Rabl6, Cd47, Tspyl4, Nt5e, Agtrap, Rcor1, Nup214, Galm, Abcc4, Alpk3, Klf9, Arhgef12, Gatad2a, Lrp6, Fth1,
S100b, Mrps5, Mtmr9, Klf4, Trrap, Rpl6, Espn, Rbm25l1, Prkaa2, Tor1aip1, Slc25a30, Pdia3, Isg20l1, Slc25a52, Slc25a4, Tcf4, Bmpr1a, Ghdc, Ranbp1, Slc22a12, Dao, Slco1a8, Pld2, Ppargc1a, Gldc,
Prlr, Ak3, Psma4, Mtdh, LOC103690178, Wbp1l, Ppp4r3a, Mapre1, Enpep, Chst10, Slc4a1, Sars1, Lamp1, Ppp3ca, Psmd4, Canx, Prkar2a, Rbms3, Copz1, Kdm5b, Usp7, Sertad2, Maf, Asic3, Fmo3,
Comt, Yme1l1, Plpp3, Chd7, Mterf4, Vps51, Adipor2, Mrpl43, Hipk2, Zbtb7a, Eif3a, Igfbp5, Syt17, Abtb2

Down-regulated or lower (311):
Coa5, Gss, Rbis, Mdh2, Nat8f3, Txn1, Cyp2e1, Sgta, Akr7a3, Rab11a, Glb1, Taldo1, Ufsp2, Prdx1, Thap4, Cmbl, Ndufb10, Psat1, Ankrd13c, Aldh6a1, Ldhb, Sub1, Rpl29, Ndufs2, Gal,
Ndufb5, Rps20, Tbca, Calml4, Hexa, Ptgds, Acox1, Skap2, Bdh2, Ivd, Dync1i2, Mrpl15, Acta2, Psme1, Vdac2, Mpc1, Nipsnap1, Sdhb, Cox7b, Tmem14c, Hnrnpk, Ran, Mrpl17, Wdr13, Cryab,
Hspe1, Rpl35a, Atp5po, Stmn1, Acat1, Acaa2, Cd63, Bkgd, Npc2, Crtap, RGD1561181, Prdx2, Tcp1, Eif4a1, Cib1, Atp6v0e2, Mrps23, Clk4, Hsbp1, Tpt1, Rnf128, Pnrc2, C18h18orf32, Tln1, Selenop,
Abhd17c, Gnb1, Mpst, Cltc, Nap1l4, Acadm, Folr1, Snx5, Rbbp7, Cidea, RT1-Da, Furin, Tst, Pacc1, Slc25a3, Mgp, Msrb1, LOC690109, Rida, Cisd3, Micos10, Pdcd6ip, Churc1, Pgam1, Rnps1,
Rps11, Slc22a1, Ptcd3, Mrpl41, Cryz, G0s2, Mrps35, Ndufv2, Eci3, RGD1564906, Hcfc1r1, Immt, Cox14, Ahcy, Atp6ap2, Tmem51, Ndufa3, Nherf1, Cltrn, Fabp4, Mrfap1, Guk1, Lgals3bp, Ap2m1, Rpl10,
Rack1, Ndufa5, Kdelr2, Bri3, Cotl1, Fbxo9, Fmo1, Rps6, Srsf5, Macroh2a1, Eif4g2, Epcam, Psmb7, Dpp7, C1qbp, Pfdn5, Cxcl12, Myh9, Ugdh, Dpp4, Cox7a2l, Atp5mc3, Nedd8, Zfand6, Maf1,
Tmem50a, Decr1, Ostf1, Anxa1, Atp5pb, Trappc6a, Gstp1, Sec31a, Pgk1, Fbp1, G6pc1, Sdcbp, Sparc, Cyb5a, Smpd1, Rps17, Cisd1, Vps29, Chchd3, Sptbn1, Btbd1, Ltbp4, Pyroxd2, Slc37a4, Nme2,
Hadh, Thnsl2, Rbm39, Apcs, Clcnka, Ndufb8, Pccb, Ndufb7, Tagln2, Rpl39, Snrpel1, Ndufs7, Ivns1abp, Rps3a, Eif3h, Amfr, Idh3g, Nisch, Lrp2, Alad, Fxyd2, Sult1c2a, Uqcrc2, Kiaa1191, Hnrnpm,
Acp5, Hdac6, Aadat, Fasn, Uqcrh, Fh, Tuba1b, Ldha, Vdac3, Lypla1, Septin4, Dcxr, Rps8, Gstt3, Krt7, Ppp2cb, Urod, Slc22a18, Ppp1cb, Lyz2, Selenbp1, Larp4b, Rpl23, Tgoln2, Chpt1,
Atp5f1a, Tff3, Nrep, Btf3, Erp29, Tceal9, Mat2b, Akr1a1, Cnn3, Clta, Nnt, Tspan3, Xylb, Fmc1, Oplah, Cubn, Spp1, Atp5mc2, Aldh3a2, Pah, Gabarap, Psmb4, Kgd4, Calm2, Hspa8,
Calb1, Sod1, Apoe, Pitpnb, Pttg1ip, Rps10, Cops9, Cd74, Calm3, Inmt, Rps15, Eef1b2, Atp6v1f, Dhrs1, Osgin1, Dusp3, Lamtor1, Rarres2, Pbld1, Selenof, Itpa, Psmc5, Spp2, Plpp2, Psma5,
Sostdc1, Rbp1, Eif2s2, Ucp1, Oxa1l, Atp5mc1, Ezr, Hadhb, Ip6k1, Cox5a, Atp5mf, Degs1, Cuta, Shisa5, Wdr1, Ndufa10l1, Pnpla2, Nit2, Esd, Mdh1, Snx3, Gsta3, Rpl32, Timm10, Ctbp1,
Slc6a8, Defb1, Atp1b1, Ldhal1, Mrps33, Luc7l2, Smim7, Etnk1, Gpx3, Acly, Grhpr
